# CPC008 A375 6H-ncgc00167398-02-10.0

Organism: Homo sapiens
Source: Enrichr library LINCS L1000 Chem Pert
Set type: genes differentially expressed after treatment with a drug or compound
Resource: https://clue.io/

Up-regulated or higher (88):
ABCA1, ADCYAP1, ADRA1A, AGO2, AHNAK, APEH, APOE, ARC, ARHGAP28, ARHGEF15, ARID5B, ASB4, ASRGL1, BTNL2, C6orf62, CAPZA2, CBLL1, CCDC106, CCDC22, CCDC91, CCHCR1, CCKAR, CCND1, CD40, CDHR1,
CFH, CLDN7, CLN3, COL1A1, COPZ2, CRB1, CRBN, CST8, CYSLTR2, DERA, DICER1, DLGAP2, ELAVL1, EP300, EPHA3, ERG, ERLIN1, ESR1, EZH2, FN1, FOXRED2, GAPDH, GNRHR, GRTP1, GULP1,
H2AC11, HEBP1, HEG1, HEMK1, HLF, HLTF, HOMER2, HSD17B11, HSP90B1, HSPH1, IGHM, IL16, IL27RA, ILK, INVS, JUN, KBTBD2, KIF5C, KLC2, LAP3, MELK, MPC2, NOSIP, NTRK2, NXT1,
PHGDH, PMM2, PTK2B, RBMX, RNF34, SMNDC1, SPP1, SYNGR3, SYTL2, TCERG1, VAV3, YJU2, ZNF287

Down-regulated or lower (69):
AP3S2, CTTN, IL22RA1, PRMT8, CARMIL1, ALDOA, COL4A3, NFIB, AP1S2, ASB1, PPIG, TOX, ALX3, GUCA2B, H2BC8, ADCY9, PSME2, DKFZP434A062, ADK, DAXX, KIF3B, BRD4, BAD, CNIH1, GRK6,
DYNLT3, CD3E, GATA3, FOXG1, BBIP1, AKT1, CD47, NALF2, GRK3, FXYD6, TEAD3, TDRD3, BCAR3, NRIP3, EHD4, ZSCAN2, PPWD1, BTN3A1, ALDH9A1, PDE4DIP, HROB, CCZ1, LINC01565, CTSE, ADCK2,
CD84, EGFR, CDKN2D, ZSCAN18, EBP, HGF, LSR, ACOT7, CTNNAL1, AMDHD2, WASF3, ALDH4A1, AKTIP, NPRL2, CLEC1B, KLHL35, DUSP3, APPBP2, ITGB4
